Gene set: CPC006 SW948 6H-quinacrine dihydrochloride dihydrate-10.0
Species: Homo sapiens
Database: Enrichr library LINCS L1000 Chem Pert
Set type: genes differentially expressed after treatment with a drug or compound
Resource: https://clue.io/

Up-regulated or higher (102):
- ABCC6 (ATP binding cassette subfamily C member 6)
- ABCC8 (ATP binding cassette subfamily C member 8)
- ACTB (actin beta)
- ADRB3 (adrenoceptor beta 3)
- APBA1 (amyloid beta precursor protein binding family A member 1)
- APOE (apolipoprotein E)
- ARFGAP1 (ARF GTPase activating protein 1)
- ARHGAP19 (Rho GTPase activating protein 19)
- ARHGAP22 (Rho GTPase activating protein 22)
- ARHGAP32 (Rho GTPase activating protein 32)
- ARHGAP33 (Rho GTPase activating protein 33)
- ATAD2 (ATPase family AAA domain containing 2)
- ATN1 (atrophin 1)
- ATP6V0A1 (ATPase H+ transporting V0 subunit a1)
- ATP6V0E1 (ATPase H+ transporting V0 subunit e1)
- ATP6V1F (ATPase H+ transporting V1 subunit F)
- ATRX (ATRX chromatin remodeler)
- BCKDK (branched chain keto acid dehydrogenase kinase)
- BCL10 (BCL10 immune signaling adaptor)
- BIRC2 (baculoviral IAP repeat containing 2)
- BMP10 (bone morphogenetic protein 10)
- BTN3A3 (butyrophilin subfamily 3 member A3)
- BUB1 (BUB1 mitotic checkpoint serine/threonine kinase)
- C2CD2L (C2CD2 like)
- C5AR1 (complement C5a receptor 1)
- CACNA1G (calcium voltage-gated channel subunit alpha1 G)
- CAPRIN1 (cell cycle associated protein 1)
- CASP10 (caspase 10)
- CAST (calpastatin)
- CCDC91 (coiled-coil domain containing 91)
- CD164 (CD164 molecule)
- CD24 (CD24 molecule)
- CD40 (CD40 molecule)
- CDK10 (cyclin dependent kinase 10)
- CDK16 (cyclin dependent kinase 16)
- CEP72 (centrosomal protein 72)
- CEP85 (centrosomal protein 85)
- CLDN15 (claudin 15)
- CLEC7A (C-type lectin domain containing 7A)
- COL2A1 (collagen type II alpha 1 chain)
- CPN2 (carboxypeptidase N subunit 2)
- CTSE (cathepsin E)
- CTTN (cortactin)
- CWC25 (CWC25 spliceosome associated protein)
- CYP2A7 (cytochrome P450 family 2 subfamily A member 7)
- DDX28 (DEAD-box helicase 28)
- DNAH3 (dynein axonemal heavy chain 3)
- ECEL1 (endothelin converting enzyme like 1)
- EIF5A (eukaryotic translation initiation factor 5A)
- EN1 (engrailed homeobox 1)
- EPHX2 (epoxide hydrolase 2)
- EPS8 (EGFR pathway substrate 8, signaling adaptor)
- ETV2 (ETS variant transcription factor 2)
- FBXO24 (F-box protein 24)
- FOXM1 (forkhead box M1)
- GAR1 (GAR1 ribonucleoprotein)
- GFUS (GDP-L-fucose synthase)
- GJB3 (gap junction protein beta 3)
- GNG5 (G protein subunit gamma 5)
- GTF2H3 (general transcription factor IIH subunit 3)
- GYG2 (glycogenin 2)
- GYS1 (glycogen synthase 1)
- HHLA1 (HHLA1 neighbor of OC90)
- IDS (iduronate 2-sulfatase)
- IER3 (immediate early response 3)
- IGFBP1 (insulin like growth factor binding protein 1)
- IL22RA1 (interleukin 22 receptor subunit alpha 1)
- ITGB3 (integrin subunit beta 3)
- KIF18B (kinesin family member 18B)
- KLHL26 (kelch like family member 26)
- KRT10 (keratin 10)
- MFNG (MFNG O-fucosylpeptide 3-beta-N-acetylglucosaminyltransferase)
- MVB12B (multivesicular body subunit 12B)
- MYC (MYC proto-oncogene, bHLH transcription factor)
- MYO10 (myosin X)
- NPBWR2 (neuropeptides B and W receptor 2)
- NR0B2 (nuclear receptor subfamily 0 group B member 2)
- NR2F6 (nuclear receptor subfamily 2 group F member 6)
- NUP93 (nucleoporin 93)
- OGFOD2 (2-oxoglutarate and iron dependent oxygenase domain containing 2)
- PATJ (PATJ crumbs cell polarity complex component)
- PHGDH (phosphoglycerate dehydrogenase)
- PMEPA1 (prostate transmembrane protein, androgen induced 1)
- PMP22 (peripheral myelin protein 22)
- PMPCA (peptidase, mitochondrial processing subunit alpha)
- PNLIPRP2 (pancreatic lipase related protein 2 (gene/pseudogene))
- PPFIBP2 (PPFIB scaffold protein 2)
- PRAMEF11 (PRAME family member 11)
- PRPF18 (pre-mRNA processing factor 18)
- PRUNE1 (prune exopolyphosphatase 1)
- PTGES (prostaglandin E synthase)
- PTPRJ (protein tyrosine phosphatase receptor type J)
- RAB3GAP2 (RAB3 GTPase activating non-catalytic protein subunit 2)
- REX1BD (required for excision 1-B domain containing)
- SKIC2 (SKI2 subunit of superkiller complex)
- SLC37A4 (solute carrier family 37 member 4)
- ST3GAL6 (ST3 beta-galactoside alpha-2,3-sialyltransferase 6)
- TBC1D9B (TBC1 domain family member 9B)
- TP53BP1 (tumor protein p53 binding protein 1)
- TUBB6 (tubulin beta 6 class V)
- TXN (thioredoxin)
- ZNF821 (zinc finger protein 821)

Down-regulated or lower (93):
AASDHPPT, ABHD2, ADM, AGGF1, AKR1C1, AKT1, ANXA2P3, AP3S2, APBB2, APEH, AQP1, ARHGAP25, ARPP19, ASIC2, ATXN10, BNC2, C5, CACNA1A, CACNA1I, CAMLG, CASKIN2, CAV1, CCL5, CDC14B, CDC5L,
CENPC, CEP43, CHERP, CHL1, CHST3, CLN3, COL19A1, COPS2, CRYZ, CYB561, DCAF6, DCAF8, DNPH1, DPF2, DPY19L2P2, DUSP3, EIF1AY, EML3, ENPP1, ERC2, ERVMER34-1, ETF1, EXTL1, FEZ2, GBA3,
GNPDA1, GOLPH3L, GRB10, HAUS6, HDGFL3, HLTF, HPRT1, HSPH1, IGHM, IL6ST, ITFG2, JADE2, JUN, KIF14, KNOP1, LINC00652, NRAS, NRIP1, OGFOD3, PHKB, PLXDC1, PLXNA1, PPP1R14B, RFPL2, RFX1,
RFX5, RGS5, RXYLT1, SCAND1, SCARB1, SCP2, SLC22A1, SLC38A7, SLC3A2, SMNDC1, SOX11, SSTR3, STAT5B, TCERG1, VAV3, XBP1, ZMYM2, ZNF586
